# CPC020 VCAP 24H-BRD-K90543092-10.0

Organism: Homo sapiens
Source: Enrichr library LINCS L1000 Chem Pert
Set type: genes differentially expressed after treatment with a drug or compound
Resource: https://clue.io/

Up-regulated or higher (45):
IFNA2 LSM14A BRD3OS ASGR1 NOL3 ASMT ZSCAN2 ARID5B AMDHD2 DLEC1 MOG ACKR4 ATOSB CD84 ACSBG1 P2RY13 ZNF451 HEXA F11R ADH5 CASP10 SEC61A2 MNAT1 IGLV2-23 HSD17B6
ANKRA2 ZWILCH PGRMC1 GLP1R CDC42 TRAPPC6A NUP210 DAP SHTN1 NPRL3 CYP2A7 MARS1 FERMT2 ERG FBXO11 CLCNKB SOS2 PYY ARHGAP35 MAP7D1

Down-regulated or lower (118):
ACTN4, ADGRA2, ADSS2, AKT1, ALAD, AMH, ANGPTL4, ANKHD1, ANKRD34C, ANO10, ANXA3, AP1S1, AP1S2, APBB2, ARAP3, ARF1, ARHGEF40, ARIH2, ARL1, ARMC8, ARSB, ASTN1, ATP5MJ, ATP6V1D, ATP8B2,
BAD, BCAR3, BCKDHB, BCL6, BCL7A, BOP1, BTN3A1, C2CD2, C6orf62, CASKIN2, CCNC, CCNH, CD164, CD47, CD84, CD86, CDC14A, CDC16, CDKN2D, CEP85, CES3, CHIC2, CIAO3, CLK4, CNGB3,
CNOT4, COL4A6, COL5A1, CPLANE1, CPNE6, DAXX, DCAKD, DEGS1, DENR, DLGAP1, DNAJB12, DOCK5, DUSP3, EED, EID1, EXOSC4, FAXDC2, FOLH1, FXYD7, GABBR2, GABRG2, GABRR2, GDF2, GFI1B, GK,
GMIP, GNB3, GPATCH3, GRK3, GUCY1A2, H2AC4, H2AC6, H2BC5, HGF, HNRNPC, HSPA1A, IL1B, IREB2, KDSR, KIF14, KIFBP, LAGE3, LHX1, MYL9, NALF2, NPAS2, NPEPL1, OXCT1, PAFAH1B3, PIP4K2B,
PKLR, PLEKHH3, PRKACA, PSMG1, REEP4, REEP5, SHB, SMNDC1, SPTAN1, STAT5B, TAF6, TEAD3, TGFBR2, TIMM17B, TRAPPC13, WASF3, WNT7A, WSB2
